Organism: Homo sapiens
Source: Enrichr library Gene Perturbations from GEO
Set type: genes differentially expressed after knockdown, knockout, mutation or overexpression of the named gene
Resource: http://www.ncbi.nlm.nih.gov/geo/

Up-regulated or higher (360):
A2M, ABCA4, ABCA8, ADGRL2, ADM, AHNAK2, ALDH1A3, ANGPT1, ANOS1, ANXA4, AQP1, AREG, ARHGAP29, ARMCX1, ARSJ, ASPN, BACH2, BBOF1, BBOX1, BHLHE40, BMERB1, BMP5, BNC2, C1R, CA12,
CALCOCO1, CALHM2, CAMK2N1, CAVIN1, CCL2, CCL20, CCN2, CCNG2, CD9, CDC42EP3, CDH13, CDH2, CEACAM1, CEBPD, CEMIP, CFI, CHRNA9, CHST2, CLIP2, CLIP3, CLU, COL11A1, COL1A1, COL1A2, COL4A1,
COL5A1, COL5A3, COL6A2, COL6A3, COLEC12, CORO2B, CPE, CRABP1, CRABP2, CRISPLD2, CRYAB, CSGALNACT1, CTSB, CTSF, CTSO, CXCL12, CXCL14, CXCL8, CYP1B1, CYTL1, DAB2, DACH1, DACT1, DCHS1, DDIT4,
DDR1, DENND5B, DHRS3, DKK1, DLK1, DPYD, DRAM1, DSP, ECM2, EDN1, EDNRA, EFEMP2, EFNA1, EHD2, EHD3, EMCN, EMID1, EMP1, ENC1, ENDOD1, EPAS1, EPS8, F2RL1, F2RL2, FAM110B,
FAM114A1, FAP, FAR2, FBLN5, FBN1, FGL2, FHL1, FHL2, FILIP1L, FMO1, FOXC1, FOXO1, FZD7, GAA, GAP43, GAS2, GAS7, GATA6, GBP2, GDF15, GEM, GFPT2, GPNMB, GPR37, GPRC5A,
GPX3, GSDME, GSN, GUCY1A1, GUCY1A2, GUCY1B1, HEG1, HEY1, HGF, HRH1, HSD17B2, HTRA1, IER3, IFIT3, IFITM1, IFITM2, IFITM3, IGFBP2, IGFBP3, IGFBP5, IGFBP6, IGFBP7, IL1B, IL32, IL33,
IL6ST, IRF1, IRF9, ISG20, ITGA1, ITGA4, ITGA8, ITGAV, ITPR1, JAM2, JUNB, KCNMB4, KCTD12, KDELR3, KDR, KIF5C, KLF3-AS1, KLF5, KLF9, L1CAM, LAMA4, LARP6, LEFTY2, LGALS3, LIF,
LIMCH1, LINC00312, LITAF, LMCD1, LMO2, LOX, LOXL2, LPAR6, LPL, LRP1, LRP10, LRP1B, LRRC17, LRRC32, LTBP1, LTBP3, LXN, MANBA, MARCHF3, MATN2, MEF2C, MFAP4, MGLL, MGP, MICAL1,
MIR22HG, MME, MMP10, MMP2, MOXD1, MTCL1, MTUS1, MVP, MXD4, MXRA5, MYLIP, MYLK, NBL1, NDNF, NDRG1, NEDD9, NID1, NID2, NLRP1, NNMT, NQO1, NR3C1, NR4A2, NT5E, NUAK1,
NUPR1, OAS1, OLFML2A, OLFML2B, OPTN, ORAI3, OSMR, P3H2, P4HA2, PAMR1, PBXIP1, PCK1, PCSK1, PDE4B, PDGFRA, PDGFRB, PDGFRL, PDLIM1, PDLIM3, PDP1, PDZD2, PDZRN3, PHLDA1, PID1, PIM1,
PLA2G4C, PLAAT4, PLAT, PLAU, PLK2, PLSCR4, PLXNC1, PMP22, PNRC1, POLD4, POPDC2, PPIC, PPP1R3C, PRL, PRRX2, PRSS12, PRSS23, PTGS2, PTN, PTPRE, PTX3, RAB27A, RAI14, RAMP1, RASL11B,
RBMS3, RELB, RFTN1, RGS16, RGS20, RGS4, RGS5, RHOBTB1, RHOC, RIN2, RNASE4, RTN1, S100A10, S100A2, S100A3, S100A4, SASH1, SAT1, SCRG1, SELENOP, SEMA3A, SEMA3C, SEMA6D, SERPINE1, SERPINF1,
SERPING1, SLC12A8, SLC14A1, SLC17A5, SLC22A4, SLC5A3, SNAI2, SNED1, SOBP, SORL1, SOX9, SPARCL1, SPATA20, SPOCK1, SPP1, SPRY1, SPRY2, SRPX, STC1, STON1, SULF1, SYNE3, SYNGR3, SYNPO, TAGLN,
TBC1D4, TCIM, TDO2, TENM3, TFPI2, TGFB1I1, TGFBI, TGFBR2, TGFBR3, THBS1, THSD7A, TNFAIP3, TNFSF15, TNFSF18, TNFSF4, TNIK, TNS3, TP53I3, TPM1, TRAM2, TRIL, TRIM62, TRPS1, TSC22D1, UBE2H,
UBE2L6, UGCG, UPP1, VCAM1, VCAN, VGLL3, VLDLR, WIPI1, ZFHX4, ZFP36

Down-regulated or lower (240):
ORC6, PDSS1, KIF4A, CDCA3, BDH1, CDC25A, ABHD6, CDC6, STIL, ZBTB16, POLE, OIP5, SORD, RAD54L, CENPN, TRIP13, KIF20A, PSRC1, RFC3, CENPA, CNTNAP2, POLQ, ECT2, UBE2C, HELLS,
AURKA, BORA, E2F1, DNA2, PCLAF, SHCBP1, GTSE1, BARD1, DEPDC1, NR0B1, SLC15A2, NCAPG, NCAPD2, PRKCB, KIF14, STEAP1, SPC25, WDHD1, ASF1B, HOOK1, SLC5A6, RRM2, SPA17, NEIL3, POLA2,
CEP55, MELK, CENPE, DDB2, EXOSC9, GINS4, NPY1R, CKS1B, PCDH8, EXO1, AUNIP, MCM5, ARHGAP11A, SKP2, ORC1, POLA1, DARS2, FIRRM, DKK2, GINS1, KNTC1, TMSB15A, CDCA8, MYBL2, EEF1E1,
BUB1B, NCAPG2, DCLRE1B, POP1, ISL1, PKMYT1, CCNF, POU1F1, KIF23, NUSAP1, GINS3, POLE2, ENO2, CIT, GYG2, NEMP1, CLDN1, E2F8, CPB2, CENPF, ERI2, FLI1, TIPIN, FOXM1, TEDC2,
RAD51AP1, KIF15, NPY, NDC80, DDX11, PSMC3IP, DAB1, PARPBP, CENPM, RFC5, CDC20, MNS1, SKA1, NUDT15, CDT1, CHEK2, PASK, SMC2, CSPG5, HJURP, CCNB2, CDKN3, UCP2, BLM, DCLRE1A,
NEK2, TPX2, ATAD2, NDC1, PECR, NUDT1, DTL, PRC1, KCNS3, PBK, KMO, DLG2, NUP155, CHRNA5, ASPM, BRCA1, FDXR, ADGRG2, KIF2C, CALCB, PLS1, ABHD3, BID, PUS1, TSPAN8,
TOP2A, PLK4, PLK1, AURKB, XAGE1B, IMPA2, CHAF1B, CDC45, ESPL1, CENPI, KIF22, RBL1, BIRC5, NSD2, RRM1, RNASEH2A, TAF5, RECQL4, CCNB1, COQ3, RUBCNL, TBC1D31, ARHGAP19, BRCA2, TACC3,
SLCO5A1, ZWINT, KIF11, CENPU, MAD2L1, HMMR, BMAL2, BRIP1, KIF18B, VRK1, RACGAP1, LMNB1, SUV39H2, ZNF239, NPY5R, TBC1D5, CEP72, TK1, PPP1R1A, KIF18A, MCM2, WDR76, ERCC6L, NCKAP1L, CHEK1,
MCM4, C9orf40, ADRB3, SLC29A1, PADI2, DTYMK, TROAP, PTTG1, CHAF1A, PKP1, GINS2, KIF20B, CUTC, NCAPH, RHOH, DLGAP5, PRIM1, KIFC1, RMI1, MYBL1, XPO4, TTK, C7, CCNA2, BCL11B,
LOC642846, RFC4, APOBEC3B, MCM7, SPAG5, ARC, FANCI, CDK1, RNFT2, ITGB3BP, MCM10, PIMREG, LIG1, POLR3K, MKI67

Gene set: EWSR1 KD human GSE27524 sample 495
Study: GSE27524
